CPC006 SKLU1 6H-BRD-K41859756-10.0
Homo sapiens, Enrichr library LINCS L1000 Chem Pert

Set type: genes differentially expressed after treatment with a drug or compound
Resource: https://clue.io/

Up-regulated or higher (102):
PCDH7, NQO2, DVL1, GOLGA2, KNG1, PPFIBP1, CEBPZ, SLC38A6, ACO2, OR10J1, CLEC1B, DPF2, PLXNB2, TBC1D1, NPBWR2, WASHC3, MELK, KRT12, UBE3B, CCL17, RFX1, XK, ZNF586, ALDH9A1, DICER1,
SSBP2, MDN1, ABHD6, CHPT1, NREP, NAV2, HDGFL3, RPL18, TJAP1, ALMS1, MLNR, DDR2, SLC38A7, PMPCA, ATP11B, KARS1, ARHGAP33, ACVR1B, NR0B1, EIF5A, C5, GADD45A, LOC145678, SIKE1, ENSA,
HSP90B1, ACP2, PLXNA1, MOG, AGRN, LARP1, ABR, CYP2R1, COLGALT2, STIMATE, PRKAG2, AOX1, ALDOA, KRT5, PNLIPRP2, NR2F6, SLC22A1, NTRK2, PMP22, DNAH9, RFPL2, EPN2, BSPRY, PPID, CLEC7A,
RNASEH2A, KAZN, AGPAT5, NR0B2, PSG3, CCDC92, TSEN2, HBB, HUNK, LETM1, SERPINB3, LMBR1L, BAZ2A, SLC30A10, GNAS, HSPB1, EPS8, HUS1, CRTAP, RPA2, LOC440792, KRT13, TMEM39B, RIMS2, SRPK3,
ITGB3, PTMA

Down-regulated or lower (85):
ABCA5, ABCA6, ABHD5, ADAMTS7, AICDA, AKAP9, AKIRIN2-AS1, ALPL, ALX3, AMDHD2, ANKRD10, APOE, APOOL, ARHGAP35, ARID5B, ASIC2, ASMT, ATF7IP, ATIC, ATP2B1, ATP6V0C, ATP6V1D, ATXN2L, B4GALT7, BAHCC1,
BBS10, BCAP29, BTG3, C11orf71, C6orf62, CACNB2, CALU, CARMIL1, CASP10, CCDC33, CCDC59, CDC27, CEP85, COPS8, CPN2, CYP39A1, DDX17, DDX27, DFFB, DHRS12, DLGAP4, DNAJC9, DUSP1, DYNLL1, DYRK1A,
EED, EEF1G, EFCAB11, EIF4EBP1, EPAS1, FAM13A, FEV, FPGS, GABBR2, GJD2, GNAQ, GUCY1A2, HLA-DMA, HLA-DRB6, HSPA1A, HTR5A, IPO13, LINC01565, LOC220594, MICALL1, MIF, MTA1, NALF2, NCK2, NPC1,
NPRL2, NRF1, NUP93, PDE4DIP, PPIL2, PRCP, RUVBL1, SLC25A46, TSPAN4, TXNRD1
